Organism: Mus musculus
Source: Enrichr library HDSigDB Mouse 2021
Set type: gene signatures collected for Huntington's disease research
Resource: https://www.hdinhd.org/

Genes (1209):
Shank2, Hpgd, Apc, Cep72, Ccdc171, Hspb7, Pms1, Smad4, Coro1b, Gpr88, Penk, Slc38a6, Palmd, Ryr1, Muc6, Tyms, Zc3h6, Zkscan1, Ep400, Akap5, Ano3, Slc8a1, Gabrd, Zscan2, Nufip2,
Ttll1, Ccdc141, Dgkh, Cmya5, Ncor1, Golgb1, Spaca6, Pde6g, Palld, Aoc3, Trnp1, Sfrp5, Sec11c, Klf3, Kmt2c, Ssc5d, Pibf1, Ptprq, Foxq1, Olig2, Fam186a, Cntnap2, Lin54, Brca2, Acta2,
Vps37a, Coro6, Ankrd17, Aste1, Nmrk1, Gadd45gip1, Trpm6, Htr2a, Cox6c, Stard6, C8g, Cfap126, Dnttip2, Gabrb1, Gpr4, Triobp, Slc13a1, Abcc2, Sox7, Mettl23, Ppp3r2, Nbea, Grin2b, Phf14, Foxc1,
Trpc5, Pcdha6, Pclaf, Cdh3, Abra, Prkag3, Pcdhb7, Xkrx, Opn4, Ankdd1b, Prkdc, Taok1, Gng5, Ccdc60, Corin, Fer, Acer2, Gnat1, Ndst3, Ramp2, Carmil1, Usp2, Stk10, Idua, Nrg1,
Zgrf1, Trpv3, Wnk1, Sh3rf3, Srgn, Atad2, Ret, Disp1, Gper1, Vegfb, Il18bp, Mrps24, Naalad2, Cep85l, Catsperz, Raph1, Csmd1, Chd7, Cenpu, Cald1, Oprm1, Ccdc66, Zc3h14, Gp1bb, Agbl1,
Cep350, Emcn, Rpl27, Ppp1r17, Igf2bp3, Sgcd, Ncoa1, Vezf1, Nlgn1, Ptprd, Bloc1s4, Fam178b, Syn3, Pla2r1, Nav2, Fmn1, Rbm33, Itga1, Slc35f4, Notum, Svep1, Gucy1a2, Mest, Cd300lf, Spag17,
Tek, Resf1, Nfix, Eif4ebp1, Ly96, Atad2b, Arhgef33, Hoxb7, Eml5, Dst, Pdgfa, Hykk, Fancm, Akap9, Cherp, Fam89b, Dhtkd1, Mmrn2, Tmem86b, Asxl3, Tlcd2, Polr2a, Comtd1, Fat3, Sorbs2,
Adgrf5, Mbd5, Pcdhgb1, Mettl27, Sntg1, Nrxn3, Hspb6, Reep6, Ncam1, Atp11c, Actb, Ppfia2, Zfhx3, Tzmp1, Ckap2l, Fgf10, Zfp37, Hcn4, Entr1, mt-Nd6, Hivep3, Tfg, H2ac19, Arhgap25, Bmp7,
Kcnj3, Proser1, Filip1l, Prxl2a, Gnas, Zbtb6, Dynlrb1, Rfx7, Ezhip, Egr1, Gal, Sec24a, Gab3, Foxj3, Septin1, Snai2, Arfgef3, Marchf11, Il36g, Shprh, Xpr1, Gcm1, Cramp1, Pde3a, Ethe1,
Nup93, Mgl2, Elk4, Clec1a, Lrp1b, Setd2, Barhl2, Zfhx4, Maml2, Sox12, Slc19a3, Pde8a, Neb, Gcnt7, Fhl2, Lef1, Sap130, Ankrd12, Rbm38, Cat, Znrf3, Cisd3, Il20rb, Fcer1g, Cntn6,
Zfp14, Dclre1c, Fxyd5, Dctd, Adgre5, Dcst1, Bola3, Rprd2, Tex47, Whamm, Cdh15, Ly6g6f, Fzd3, Ocstamp, Onecut1, Ncoa6, Rps20, Zfp957, Slc26a3, Mrpl54, Mtx1, Morn2, Uqcr10, Dmxl2, Tbck,
Myl9, Fth1, Map3k7cl, Ndufa12, Mdga2, Srrm2, Rad9b, Cdca4, Adamts6, Igflr1, Runx1t1, Cfap47, Slx4, Caap1, Creb5, Ppargc1a, Tas1r3, Selp, Desi1, Kif24, Cenpv, Cbln3, Ndst4, Mettl21c, Arid2,
Zfp36l2, Creg1, Itpr2, Vps13b, Nr4a1, Igsf9b, Satb2, Efcab5, Cdk6, Gli3, Rras, Acot13, Foxd1, Hlx, Ankrd1, Nup43, Pyy, Fn1, Ranbp9, Ccdc28b, Scx, St6galnac2, Pik3r5, Gsta13, Cep76,
Tnfrsf25, Dvl3, Rpl28, Efcab9, Bcl2l15, Ankhd1, mt-Nd4l, Smtn, Plekha5, Tent2, Klf5, Krtcap2, Dcxr, Eng, Hpcal1, Rev3l, Cdr1, Med26, mt-Co2, Mcam, Pwwp2a, Cpa6, Wbp1, Cd33, Sox18,
Camta1, Idi2l, Il33, Acd, Kcnj16, Chga, Rdh5, Fas, Leng9, Cibar2, Rpusd1, F8, Radil, Vstm4, Epas1, Gpr63, Tctn1, Ylpm1, Klf12, Shank1, Qrich1, Cep162, Pacc1, Pcm1, Zfp2,
Ccser1, Ctxn3, Rbm4, Hsd17b2, Exoc6, Krt28, Scn2a, Phf6, Arg2, Agpat2, Psmg4, Epb41l5, Fbxl22, Lyst, Ptprb, Epb41l4b, Blm, Alg3, Bri3, Lrtm1, Lmo2, Arglu1, Ash1l, P4ha3, Ccdc74a,
Wasl, Bmpr2, Tet1, Srsf12, Capzb, Cbfa2t3, Gas2l3, Nf1, Lrrc18, Dhx57, Mucl3, Prelid1, Vip, Alg11, Mrps2, Tmem150a, Nfat5, Aspdh, Fstl4, Smc3, Elf2, Srcap, Fli1, Pou5f1, Gng13,
Asap2, Adnp, Calca, Fndc1, Rel, Idh3g, Igfbp7, Micall2, Nrxn1, Sned1, Macf1, Cd68, Ppargc1b, Klk6, Camk4, Ccnd3, Pcdh18, Zmym2, Srm, Rab7b, Lpp, Erbin, C2cd4d, Misp3, Aqp11,
Lama4, Fdx2, Cdk2ap2, Tex15, Sh3pxd2b, Bhlha15, Cbr1, Arhgef39, Arpp21, Glis3, G6pc3, Nsmce4a, Rpp40, Cltc, Coro2b, Dnajc24, Pcp2, Bptf, Ifitm2, Dcakd, Scmh1, Klf2, Atxn2, Il2, H2bc21,
Tpm2, Nrg3, Higd1b, Map3k8, Gstp1, Pde6h, Depdc1b, Cacng3, Chn2, Pnpla2, Itgbl1, Rps19bp1, Cacna1f, Il16, Sh2b3, Grik2, Gabrg3, Ercc1, Has2, Sh2d3c, Mgmt, Efna1, Stk3, Gpr183, Ankrd34c,
Wdr89, Ltbp2, B9d2, Mlip, Bex1, Uimc1, Nfkbib, Basp1, Cyp24a1, Ska3, Lingo2, Gpr171, Cep290, Cyb5r2, Cryab, Htr5a, Fhl3, Tgfa, Cnot3, Podxl, Snap91, Cox6a1, F2rl2, Ntm, Adgrl3,
Pradc1, Myh7, Creb3l1, Simc1, Sfr1, Zmiz1, Rab4a, Serpina10, Trmt1l, Ndst2, Prrc2c, Dctpp1, Hmgcs1, Mrtfb, Dcdc2b, Mapk6, Iqsec1, R3hdm2, Mios, Bsn, Prdm5, Caps2, Lxn, Exoc4, Ovol1,
Ep300, Ift20, Slc38a12, Cnksr2, Evi2, Cep112, Dhrs3, Arhgap21, Slc26a1, Ankef1, Rp9, Neto2, Fam50a, Prpf40a, Cxcr2, Cdkal1, Nipbl, Hoxb6, Nbeal1, Klf6, Baz1a, Usp50, Tent5c, Gng3, Fam124a,
Cox7c, Lrrc19, Zmat1, Bcl6b, Rrbp1, Grp, Uba52, Lrch3, Htr2b, Bambi, Gins2, Fam227b, Lrrc7, C5ar1, Dll4, Hivep1, Pde5a, Shisa7, Sp2, Shroom4, Mrpl34, Fam72a, Tbc1d19, Cep295, Cbl,
Tcf7, Bmyc, Pmp22, Ubald1, Mmachc, Zbed6, Tomm6, Scand1, Crtam, Drc4, Rbpms2, Cox4i2, S100a11, Ccer2, Ndufab1, Gpr82, Rnf180, Dmd, Nfatc3, Ptrhd1, Ndufb8, Txlng, Setdb2, Kansl1l, Prr36,
Baz2b, Pcdhb16, Iqck, Dalrd3, Lrrc17, Sp100, Plekhn1, Irs1, Neurod1, Bloc1s1, Tfap2a, Npas3, Gdf10, Yif1b, Slc29a3, Gpc6, Tspear, Swt1, Taf9, Lysmd2, Crip3, Leo1, Mmaa, Ndufaf6, Nrk,
Card19, Nup98, Ppbp, Rif1, Hes3, Tram2, Lca5l, Grk1, Gprin3, Tmod1, Selenof, Jmjd1c, Gnaz, Dexi, Gimap6, Ptpn22, Zdbf2, Optc, Fxyd2, Atp8a2, Hs6st3, Abi3bp, Rpl37rt, Cenpf, Rpl18a,
Cpeb4, Atat1, Mcc, Cox8a, Neurod2, Rev1, Dzip1, Axin2, Gpr152, Cd28, Mecom, Rab5if, Zfr, Ascc3, Mybpc3, Pcgf6, Ndufv3, Rgs1, Rnf111, Prdm8, Atn1, Fbrsl1, Rpl19, Erc2, Hdac9,
Golm2, Ankrd34b, Stk32a, Inka1, Ino80d, R3hdm1, S100a8, Csmd3, Hsd11b2, Nexn, Knl1, Dennd1b, Cnpy1, Iscu, Pom121, Mtfr2, Cops9, Ndufs8, Cdh12, Tspan18, Rreb1, Def6, Cfap69, Dynll1, Fbxo4,
Glis1, Strn3, Cmtm5, Fam221b, Wfikkn1, Wipf3, Foxn3, Ush2a, Upf3b, Tsr3, Ccdc183, Rasgef1b, Sap30l, Anxa3, Hspb1, Bdp1, Trmt112, H2ac20, Lbhd1, Tmem35b, Cd93, Camk2a, Pf4, Tenm4, Grn,
Hcn1, Arid1a, Ralgapa1, Mtcl2, Mageb16, Lnpep, Kcng3, Hsd3b9, Myh11, Tm2d1, Tubgcp2, Mrpl30, Eva1b, Camk2n2, Tagln2, Rbis, Ccdc15, Ndufaf4, Cst3, Grin2a, Gde1, Fat2, Sap25, Rad50, Polr2c,
Slurp1, Slitrk3, P2ry14, Kcnh5, Erc1, Calb1, Trpc6, Cript, Gnai2, Cntln, Sycp2, Adamts3, Prdm9, Ctnna3, Pcbp3, Crebbp, Aff2, Prr15l, Rfc5, Ss18l2, Pglyrp1, Ttc9b, Elavl4, Map1b, Ier5l,
Tmem45a, Mcidas, Tg, Spata31f3, Syne1, Mmp13, Hgs, Rere, Csmd2, Atf2, Zdhhc21, Trim40, Syn1, Eif3k, Alas2, Rtp3, Med29, Herpud2, Hrct1, Itpr1, Rpl21, Dtnb, Gabra6, Mrps15, Tacr1,
Alms1, Lrrc75a, Naa38, Elof1, Ccdc169, Cfp, Dgka, Nxpe2, Foxf1, Snapc3, Ebf1, Abhd14a, Hnf1b, Stap2, Mpig6b, Dcc, Xkr6, Irf6, Mast4, Gsdma2, Rgs19, Ccdc182, Apbb2, Fyb2, Prickle4,
Npat, Cryaa, Rpl10a, Cdk12, Oscar, Mfap3, Atp13a5, Smap1, Unc79, Ypel3, Mpc2, Gps2, Usf3, Ndnf, Atp10d, Cyyr1, Tcea3, Dnah11, Ranbp17, Nostrin, Zbtb20, Hcfc1, Nrn1l, Syne2, Nab1,
Tmem60, Onecut2, Alkbh6, Ifitm10, Atg10, Zxdc, Dcdc2c, Adgrl4, Ankib1, Rpl14, Dlx6, Lsm1, Glcci1, Far2, Pcnt, Scg5, Ncor2, Mylk4, Dmrtb1, Klhl10, Tmsb10, Btbd16, Esyt2, Osmr, Dpm3,
Ephx4, Gfy, Stx19, H2bc14, Syt10, Ppp1r1a, Xpa, Bmi1, Pdzd9, Dpagt1, Fam135a, Kmt5a, Plp1, Pou3f2, Rpl4, Hacd1, Wwtr1, Cldn4, Maml3, Arid5b, Cebpd, Qser1, Cdkl5, Ido2, Cfap300,
Mpp4, Tcp11l1, Atrx, Cd79a, Ppdpf, Vcan, Tm4sf20, Cpeb2, Tanc2, Hecw1, Pde6a, Wdr31, Gpr151, Angptl3, Cartpt, Fgd4, Cd180, Smpx, Cass4, Atg12, Mcmbp, Csnk2b, Fau, Nr4a2, Ndufs7,
Kcnip3, Dnajc4, Kmt2a, Helz, Tmprss15, Sec24b, Cnot4, Ybx3, Ric8b, Pcdhb17, Appl2, Cd248, Rims2, Prom1, Epsti1, Spata7, Flt1, Sack1d, Vkorc1, Slc22a8, Gamt, Pcdh11x, Hif1a, Nefm, Tbc1d8,
Fam228b, Rorb, Plpp3, Pard3b, Ptchd4, Lcp2, Gpr75, Ibsp, Zcrb1, Cep295nl, Rtl1, Tlcd3a, Zic5, Peak1, Vax2, Mamld1, Magi2, Aprt, Rtn4r, Sag, Ube2e1, Polq, Dpysl2, Cr2, Lyrm1,
mt-Nd2, Alas1, Pds5a, Tet2, Pcdhb22, Rps27l, Xkr4, Nfia, Ceacam2, Pabpc5, Ift70a2, Kmt2e, Rtca, Gigyf2, Fat4, Scml2, Csnk2a2ip, Mki67, Sipa1l3, Paip2, Lrriq1, Phf21b, Procr, Selenom, Slain1,
Otos, Pik3c2a, Kcng1, Akap10, Abcc9, Nr2f1, Polr2i, Ly6g6e, Gpx3, Kcnb2, Cystm1, Il2rg, Gabrr2, Nefh, Cntn5, Grpr, Shc3, Lsm7, Wdcp, Ktn1, Zdhhc22, Arl8b, Ptprm, Card11, Mical2,
Tbxa2r, Rad54l, Plec, Ddi1, Epha6, Upf2, Diaph3, Pdap1, Iqcj, Sema6a, Ccnk, Plcb4, Il18, Smarca1, Tmem108, Grina, Lgals9, Lamp2, Ccdc59, Gabbr2, Vps13c, Slc5a12, Trex1, Btbd7, Pabpc1l,
Msh5, Pcdh9, Fam135b, Sh3bgrl3, Npas2, Dap, Ptgds, Bmp2k, Nfkbid, Ntsr1, Nasp, Mylk, Degs2, Ntsr2, Tma7, Tpp2, Chchd10, Nup214, Exph5, Gimap8, Fbxl16, Tymp, Gypa, Clock, Tirap,
Nedd9, Nkain3, Nhlrc4, Ccl11, Tasl, Rapsn, Tmem150b, Unc80, Vsig8, Crat, Cbll1, Zeb1, Kalrn, Dennd4c, Hipk2, Elob, Scaper, Atr, Clcf1, Ift43, Ptchd1, Ddt, Hydin, Ttn, Scn8a,
Lrba, Pp2d1, Pcbd2, Tmem160, Pcdhga7, Apoc1, Ajap1, Gin1, Pogz, Rara, Ubc, Ndufc1, Ubn2, Runx2, Bicra, Uqcrb, Fut9, Ccdc18, Myo16, Mal, Fam193a, Dhdh, Arhgap6, Npy, Apex2,
Rtl8a, Megf11, Efna2, Hmcn1, Akna, Malsu1, Selplg, Lsm2, Foxf2, Eif5b, Fpr1, Spata9, Cfap46, Myh9, Phykpl, Tmem258, Lcor, Esrp1, Kcna2, Adgrv1, Orc6, Trim59, Icam2, Duoxa1, Hcfc1r1,
Nt5dc2, Gpr139, mt-Cytb, Brwd3, Rad52, Unc13d, Ephx3, Stac3, Pax8, Tns2, Bnc2, Fa2h, Timm8b, Dlx3, Alox12b, Rgs5, Pclo, Cenpx, Adamts12, Kcnh7, Cecr2, Vps25, Tnfsf13b, Fign, mt-Nd5,
Onecut3, Epx, Spta1, Pou6f2, Chic1, Cck, Wdr44, Gatad2b, Srgap1

Gene set: Down-regulated Genes In Pons Of ATXN3-KI HOM Mice GSE117605
Study: GSE117605
